Compound: ribostamycin
Species: Homo sapiens
Database: DSigDB
Evidence: expression signature from Connectivity Map microarrays

Down in PC3 cells (1):
- RAD23B (RAD23 nucleotide excision repair protein B)

Up in PC3 cells (2):
TMCO6, IK
